INO80C
Homo sapiens, CM4AI KOLF21J CRISPRi Gene Perturbation Atlas, Harmonizome

Up-regulated genes (239):
RBBP8NL, HAS1, ZNF10, LRIT3, ANTKMT, ZNF66, LAMB3, VWA7, GGT6, ADAM18, MS4A18, TNFSF15, UBE2J2, TRIM60, ATL1, GIMAP4, KCNA5, ITGAM, R3HDML, LOC124901449, LRRC31, G6PC1, FBXO15, RNF113B, GMPPB,
CEP89, XPO6, VWA3B, SPINK1, SCNN1G, SPSB2, MORC4, OCM2, KLRK1, ATL2, ATP6AP2, NDP, HTR3C, COXFA4L3, LRRC70, ELF2, PLVAP, C11orf96, NDUFA9, HGD, LY6S, RGS21, BTBD16, CGB7, TRAF3IP3,
CPSF4L, ISL2, E2F8, EIF4G3, BLTP3B, CHTF8, ZNF843, SPHK1, LHX6, KCNMA1, ORM2, TMIGD2, TRAPPC4, GNRHR, FGL2, ZAR1, GREP1, HSPA4, ATP5IF1, CIMIP2C, MCHR1, PNMA8C, HAPLN2, SYT1, LCT,
OOSP3, TBC1D3B, MMP19, ABCB11, INSIG1, FAU, IGF2BP3, GBP1, IGF2BP2, PAPOLB, NOX3, LHCGR, CARD9, MROH2A, CCDC166, GRN, CTSF, TBX15, IQUB, CES4A, RHOXF2, RTN4RL2, CFAP299, COX7B2, HSF4,
NISCH, LCN10, LY6H, THTPA, SPATA22, UNC93A, SERPINA10, OR52P1, INHA, CCDC112, KLF2, PLA2G4E, AWAT1, SLC30A2, SLC6A13, CAPN14, BCAS4, CAPN6, NKX6-1, STMND1, RSPH3, SDR16C5, KRT8, PKD2L2, IL22RA1,
HSD17B13, RIMBP2, HAL, SMIM23, TCF21, HLA-DQA2, ASB17, NDST4, SPRN, SLC6A1, LMX1B, HOMER3, MPEG1, PLA2G2A, ASB10, SPEGNB, NSG2, NUP88, UAP1L1, EGFLAM, ANKRD34A, GRIN1, DUXB, MYBPC3, DIPK1C,
IFNE, ST8SIA4, NPY2R, GPATCH8, DLX5, RGS11, KCNF1, PPHLN1, CD1D, UBE3C, S100B, CHIT1, NMBR, RTN4RL1, LOC124906010, PODN, ITIH3, CFAP53, ESPNL, SOAT2, DUOXA1, GYPA, ANKRD63, CALHM1, RBPMS,
LLPH, RPGRIP1, MYEOV, ABCG1, VPS13A, FADS2, APOC4, ANGPTL4, SOWAHB, VN1R1, MYADML2, SOST, SPEF1, CKMT1A, BLK, FOXS1, KIF18A, MCTP2, CEND1, CDKN2A, ANXA2R, DYNLT4, KIAA1210, CXCR5, MRPS16,
FOXC1, CASQ1, CD274, ASB4, MASP2, NPIPB8, ASIC4, NT5DC4, OR9Q1, KCNK7, FRK, FGF5, MUC5B, ITGAD, DGAT2L6, HYDIN, SVEP1, TYRP1, SNX16, TTC27, LONRF2, FAM187B, RNF170, SMPD3, TDRD6,
C1orf105, ERLN, FATE1, CD5, NPFF, SRPK3, PADI3, GPR75, SCG3, TUBA3E, WNT8B, ZNF492, BTF3, CLCA1
